# aztreonam-5110

Organism: Homo sapiens
Source: Harmonizome dataset CMAP Signatures of Differentially Expressed Genes for Small Molecules
Set type: small molecule perturbation
Association: gene-small molecule associations by differential expression of gene following small molecule perturbation
Measurement: gene expression by microarray

Increased expression (99):
- ABCB1 (ATP binding cassette subfamily B member 1)
- ACRV1 (acrosomal vesicle protein 1)
- ACVR1B (activin A receptor type 1B)
- ADAMTS20 (ADAM metallopeptidase with thrombospondin type 1 motif 20)
- ANKRD2 (ankyrin repeat domain 2)
- AOC2 (amine oxidase copper containing 2)
- ARNT (aryl hydrocarbon receptor nuclear translocator)
- ATP2C2 (ATPase secretory pathway Ca2+ transporting 2)
- BCAT2 (branched chain amino acid transaminase 2)
- BLK (BLK proto-oncogene, Src family tyrosine kinase)
- BMP1 (bone morphogenetic protein 1)
- C22orf46P (chromosome 22 open reading frame 46, pseudogene)
- CD58 (CD58 molecule)
- CD68 (CD68 molecule)
- CD7 (CD7 molecule)
- CEMP1 (cementum protein 1)
- CHI3L1 (chitinase 3 like 1)
- CLEC7A (C-type lectin domain containing 7A)
- CLSTN3 (calsyntenin 3)
- CNGA1 (cyclic nucleotide gated channel subunit alpha 1)
- COL11A2 (collagen type XI alpha 2 chain)
- COL4A3 (collagen type IV alpha 3 chain)
- CSHL1 (chorionic somatomammotropin hormone like 1)
- CXCL12 (C-X-C motif chemokine ligand 12)
- DBNDD1 (dysbindin domain containing 1)
- DMC1 (DNA meiotic recombinase 1)
- DNAAF1 (dynein axonemal assembly factor 1)
- DOK4 (docking protein 4)
- DRD2 (dopamine receptor D2)
- DYRK1B (dual specificity tyrosine phosphorylation regulated kinase 1B)
- ELOA2 (elongin A2)
- FGFR1 (fibroblast growth factor receptor 1)
- FLT4 (fms related receptor tyrosine kinase 4)
- FUT3 (fucosyltransferase 3 (Lewis blood group))
- GAS7 (growth arrest specific 7)
- GBP1 (guanylate binding protein 1)
- GP1BA (glycoprotein Ib platelet subunit alpha)
- GRM7 (glutamate metabotropic receptor 7)
- GRM8 (glutamate metabotropic receptor 8)
- GRTP1 (growth hormone regulated TBC protein 1)
- H2AC18 (H2A clustered histone 18)
- HBB (hemoglobin subunit beta)
- IL1RN (interleukin 1 receptor antagonist)
- IL33R (interleukin 33 receptor)
- INPP4A (inositol polyphosphate-4-phosphatase type I A)
- LMOD1 (leiomodin 1)
- LRP1 (LDL receptor related protein 1)
- MAP3K13 (mitogen-activated protein kinase kinase kinase 13)
- MAPK8IP3 (mitogen-activated protein kinase 8 interacting protein 3)
- MGAT5 (alpha-1,6-mannosylglycoprotein 6-beta-N-acetylglucosaminyltransferase)
- MMP3 (matrix metallopeptidase 3)
- MOCS1 (molybdenum cofactor synthesis 1)
- MYBPC3 (myosin binding protein C3)
- MYO1F (myosin IF)
- NECAB2 (N-terminal EF-hand calcium binding protein 2)
- NFATC3 (nuclear factor of activated T cells 3)
- NOS1 (nitric oxide synthase 1)
- NR4A1 (nuclear receptor subfamily 4 group A member 1)
- NTRK3 (neurotrophic receptor tyrosine kinase 3)
- NUP214 (nucleoporin 214)
- OAS1 (2'-5'-oligoadenylate synthetase 1)
- OPRPN (opiorphin prepropeptide)
- PADI1 (peptidyl arginine deiminase 1)
- PDE5A (phosphodiesterase 5A)
- PPIL2 (peptidylprolyl isomerase like 2)
- PPP3R1 (protein phosphatase 3 regulatory subunit B, alpha)
- PPP5C (protein phosphatase 5 catalytic subunit)
- PRB3 (proline rich protein BstNI subfamily 3)
- PRKCQ (protein kinase C theta)
- PSG11 (pregnancy specific beta-1-glycoprotein 11)
- PTPRB (protein tyrosine phosphatase receptor type B)
- RABGAP1 (RAB GTPase activating protein 1)
- RASSF4 (Ras association domain family member 4)
- RGS12 (regulator of G protein signaling 12)
- RPS4Y1 (ribosomal protein S4 Y-linked 1)
- RPS6KA2 (ribosomal protein S6 kinase A2)
- SENP3 (SUMO specific peptidase 3)
- SFTPB (surfactant protein B)
- SLC22A1 (solute carrier family 22 member 1)
- SLC2A3 (solute carrier family 2 member 3)
- SLURP1 (secreted LY6/PLAUR domain containing 1)
- SORBS2 (sorbin and SH3 domain containing 2)
- SRSF7 (serine and arginine rich splicing factor 7)
- STOML1 (stomatin like 1)
- SVIL (supervillin)
- TACR1 (tachykinin receptor 1)
- TBX10 (T-box transcription factor 10)
- TCF15 (transcription factor 15)
- TFDP3 (transcription factor Dp family member 3)
- TIMM8A (translocase of inner mitochondrial membrane 8A)
- TK2 (thymidine kinase 2)
- TMEM231 (transmembrane protein 231)
- TRA (T cell receptor alpha locus)
- TUBA4B (tubulin alpha 4b)
- URB1 (URB1 ribosome biogenesis factor)
- USP34 (ubiquitin specific peptidase 34)
- VPS37A (VPS37A subunit of ESCRT-I)
- VPS45 (vacuolar protein sorting 45 homolog)
- XIST (X inactive specific transcript)

Decreased expression (100):
- SCD5 (stearoyl-CoA desaturase 5)
- PRKAA2 (protein kinase AMP-activated catalytic subunit alpha 2)
- TXLNG (taxilin gamma)
- PRR14L (proline rich 14 like)
- ERF (ETS2 repressor factor)
- RAC3 (Rac family small GTPase 3)
- SCIN (scinderin)
- LIME1 (Lck interacting transmembrane adaptor 1)
- TAF13 (TATA-box binding protein associated factor 13)
- DCAF17 (DDB1 and CUL4 associated factor 17)
- LOC257152
- KCTD20 (potassium channel tetramerization domain containing 20)
- ZNF415 (zinc finger protein 415)
- ZNF175 (zinc finger protein 175)
- ANKRD36 (ankyrin repeat domain 36)
- KRT86 (keratin 86)
- SEC61A2 (SEC61 translocon subunit alpha 2)
- ZNF225 (zinc finger protein 225)
- GTF3C5 (general transcription factor IIIC subunit 5)
- NTF3 (neurotrophin 3)
- SGTA (small glutamine rich tetratricopeptide repeat co-chaperone alpha)
- ZNF702P (zinc finger protein 702, pseudogene)
- OLFML3 (olfactomedin like 3)
- ARRB2 (arrestin beta 2)
- CATSPERZ (catsper channel auxiliary subunit zeta)
- IFIT3 (interferon induced protein with tetratricopeptide repeats 3)
- AFAP1 (actin filament associated protein 1)
- DCBLD2 (discoidin, CUB and LCCL domain containing 2)
- YPEL1 (yippee like 1)
- TXK (TXK tyrosine kinase)
- PLAC8 (placenta associated 8)
- TANC2 (tetratricopeptide repeat, ankyrin repeat and coiled-coil containing 2)
- SSBP3 (single stranded DNA binding protein 3)
- PILRB (paired immunoglobin like type 2 receptor beta)
- KIRREL1 (kirre like nephrin family adhesion molecule 1)
- SAYSD1 (SAYSVFN motif domain containing 1)
- R3HCC1L (R3H domain and coiled-coil containing 1 like)
- TM7SF3 (transmembrane 7 superfamily member 3)
- ZNF230 (zinc finger protein 230)
- MGAT4A (alpha-1,3-mannosyl-glycoprotein 4-beta-N-acetylglucosaminyltransferase A)
- MOCS3 (molybdenum cofactor synthesis 3)
- CSRNP3 (cysteine and serine rich nuclear protein 3)
- H1-6 (H1.6 linker histone, cluster member)
- TAB1 (TGF-beta activated kinase 1 (MAP3K7) binding protein 1)
- ENTPD7 (ectonucleoside triphosphate diphosphohydrolase 7)
- GTF2I (general transcription factor IIi)
- H1-3 (H1.3 linker histone, cluster member)
- CYP7B1 (cytochrome P450 family 7 subfamily B member 1)
- EDIL3 (EGF like and discoidin domains 3)
- SLN (sarcolipin)
- THBS3 (thrombospondin 3)
- GCNT2 (glucosaminyl (N-acetyl) transferase 2 (I blood group))
- ASAP1-IT1 (ASAP1 intronic transcript 1)
- WDR18 (WD repeat domain 18)
- KLHL36 (kelch like family member 36)
- SLC35F6 (solute carrier family 35 member F6)
- UNC119 (unc-119 lipid binding chaperone)
- ZBTB44 (zinc finger and BTB domain containing 44)
- NUP62CL (nucleoporin 62 C-terminal like)
- OSBP2 (oxysterol binding protein 2)
- PRKG2 (protein kinase cGMP-dependent 2)
- TMEM132A (transmembrane protein 132A)
- GDAP1 (ganglioside induced differentiation associated protein 1)
- MBTPS2 (membrane bound transcription factor peptidase, site 2)
- VPS33A (VPS33A core subunit of CORVET and HOPS complexes)
- DDX31 (DEAD-box helicase 31)
- NFIX (nuclear factor I X)
- EPHX2 (epoxide hydrolase 2)
- RNF126P1 (ring finger protein 126 pseudogene 1)
- KLF2 (KLF transcription factor 2)
- ADPRM (ADP-ribose/CDP-alcohol diphosphatase, manganese dependent)
- NLK (nemo like kinase)
- SUGCT (succinyl-CoA:glutarate-CoA transferase)
- EHF (ETS homologous factor)
- YOD1 (YOD1 deubiquitinase)
- ARHGAP24 (Rho GTPase activating protein 24)
- IFNA2 (interferon alpha 2)
- MICALL2 (MICAL like 2)
- RMND1 (required for meiotic nuclear division 1 homolog)
- KMT5A (lysine methyltransferase 5A)
- EFNA3 (ephrin A3)
- STAG3L4 (STAG3 cohesin complex component like 4 (pseudogene))
- RSPH14 (radial spoke head 14 homolog)
- EAF2 (ELL associated factor 2)
- ZNF711 (ZFX family zinc finger ZNF711)
- SH3TC2 (SH3 domain and tetratricopeptide repeats 2)
- CNNM4 (cyclin and CBS domain divalent metal cation transport mediator 4)
- SNORA21 (small nucleolar RNA, H/ACA box 21)
- SLC3A1 (solute carrier family 3 member 1)
- POLH (DNA polymerase eta)
- METTL16 (methyltransferase 16, RNA N6-adenosine)
- GALK1 (galactokinase 1)
- ZNF8 (zinc finger protein 8)
- MTA2 (metastasis associated 1 family member 2)
- MIS18BP1 (MIS18 binding protein 1)
- TM7SF2 (transmembrane 7 superfamily member 2)
- BMP15 (bone morphogenetic protein 15)
- VGF (VGF nerve growth factor inducible)
- DNAJC3 (DnaJ heat shock protein family (Hsp40) member C3)
- KCNN1 (potassium calcium-activated channel subfamily N member 1)
